# GSE166317 2 V 0 J147 MOUSE

Organism: Mus musculus
Source: Enrichr library RummaGEO DrugPerturbations 2025
Set type: genes differentially expressed after treatment with a drug or compound
Resource: https://rummageo.com/

Up-regulated or higher (169):
Adgrv1, Adrb3, Ak2, Ak4, Alas1, Angpt1, Anpep, Anxa11, App, Por, Arhgap21, Azin1, Azin2, Baz1b, Bfar, Bhlhe40, Ccdc190, Ccdc57, Ccn1, Ccrl2, Chd1l, Chd3, Ciart, Cipc, Clmn,
Cmip, Cnot12, Cnot8, Cobll1, Coq10b, Cpsf4l, Cpt1a, Cracr2b, Crybg2, Dclre1a, Ddx5, Dgkd, Diaph2, Dipk2a, Dsc2, Dync2i2, Eeig1, Hlf, Etnk2, Evc, Fam120b, Fam76a, Fn1, Fnip1, Fnip2,
Rgs16, Ghrl, Gne, Gtse1, Gys2, Hat1, Herpud1, Hhipl1, Homer2, Hs6st1, Igfbp4, Insl3, Ivns1abp, Kcnab2, Klf13, Klhdc7a, Ldlrad4, Lect2, Lgals4, Lhx4, Lipg, Lmo7, Lrp4, Maco1, Marchf5,
Marveld1, Masp2, Mc3r, Mettl24, Mia2, Mknk2, Mns1, Mtss1, Mylk, N4bp2l1, Naa60, Nampt, Ncapd3, Nceh1, Ngef, Nhlrc2, Nln, Nmrk1, Npc1, Nr1d2, Nr1i3, Nr4a3, Nrg4, Nucleolin, Nxpe2,
Or52h1, Osbpl3, Palmd, Per1, Per2, Per3, Pik3cb, Pitpnc1, Podn, Ppara, Prox1, Rab43, Rad54b, Rere, Rev1, Rhbdd2, Rhobtb1, Rnf19b, Rnf4, Rorc, Shank3, Slc16a12, Slc16a7, Slc1a2, Slc20a1,
Slc23a2, Gda, Slc25a32, Slc25a47, Slc26a1, Slc2a2, Slc39a14, Slc50a1, Sord, Sptbn2, Srbd1, Srrm2, St3gal5, Stap1, Stim2, Stk35, Stmp1, Tafa5, Tcf19, Tef, Themis, Tle3, Tmem131l, Tmem184b, Tmem198,
Tor1a, Tor1b, Tpr, Tut4, Txnip, Ube2e2, Ubr2, Upp2, Ush2a, Usp2, Uvrag, Wdr36, Wee1, Wipf3, Wwp1, Wwtr1, Zcchc24, Zeb1, Zfp385b

Down-regulated or lower (315):
Ubfd1, St6galnac6, Rpusd4, Pdcd4, Ethe1, Ctsl, Pllp, Trim2, P3h1, Ypel2, Mapk15, Lrrc41, Pygl, Mcu, Ccdc71, Ass1, Myh7b, Ppp2ca, Arhgap24, Ajuba, Wdtc1, Rtn4rl1, Triap1, Ube2z, Zfyve21,
Tjp3, Sgpl1, Vegfb, Ppa1, Bod1, Ptpa, Ampd2, Rab11fip4, Psmd7, Slc43a1, Pnrc2, Tmem177, Rfxank, Syt4, Lgalsl, Hyou1, Sec23b, Mal2, Smim13, Ormdl3, Gatd1, Fam53b, Trpc4ap, Sumo3, Alkbh7,
Ykt6, Stk40, Sigmar1, Rmnd5b, Nubp2, Gramd4, Lrfn3, Itpk1, Dstn, Elp2, Cul1, Itga5, Mreg, Nudt5, Llgl2, Cables1, Got1, Wrnip1, Samd8, Mical2, Asap2, Slc29a1, Eif3d, Hebp1, Kpnb1,
Fpgs, Caprin1, Gtf2e1, Tmem276, Coq8a, Amigo1, Hspa5, Ubxn4, Galt, Syvn1, Slc26a6, Zfp696, Cgn, Hacl1, Pdlim1, Dcaf7, Galnt2, Aasdhppt, Sphk2, Dapk1, Zfp574, Zfpm1, Tbcc, Porcn, Tpi1,
Dnmt3b, Ash2l, Rabgef1, Cluh, Ap2a2, Net1, Socs2, Sdsl, Dennd2b, Map7, Slc30a10, Sec14l2, Diaph1, Sqor, Psmb3, Phb1, Ndufv3, Mad2l2, Pnp, Abcb11, Hdhd5, Gls2, Tfcp2l1, Slx9, Mif4gd,
Usp7, Eps8l2, Tspan9, Traf3ip2, Slc44a1, U2af1, Sfrp2, Tjp2, Nop10, Api5, Rida, Chmp7, Acmsd, Srsf1, Cmtm6, Bacc1, Mdh1, Insig2, Bag2, Gfer, Spcs2, Mad2l1bp, Klc2, Syne1, Uck1,
Ppp1r3c, Helz2, Paxx, Lad1, As3mt, Usp6nl, Pnkp, Fiz1, Sdc1, Adck5, Unkl, Nectin2, Psmd11, Saraf, Baiap2, Dynll2, Pi4k2a, Nedd4l, Nprl2, Rmp24, H6pd, Rab36, Pid1, Def8, Pde9a,
Ddc, Myo1b, Gnpda1, Nckap5, Opa3, Bmal1, Capn15, Ccnq, Hnf4a, Pmf1, Szt2, Fam13b, Kynu, Tymp, Prdx5, Pgam1, S100a10, Gtf2f1, Als2cl, St3gal1, Plrg1, Gm2a, Anp32a, Gpatch11, Tfg,
Clock, Mocos, Nr2f6, Stip1, Pnkd, Dpp9, Abtb2, Lasp1, Camk1d, Slc16a1, Arhgef5, Crip2, Slco2a1, Jpt2, Gldc, Ca14, Spop, Tmprss2, Stoml2, Arhgef19, Ppp1ca, Slc17a4, Fbxo25, Ergic1, Steap3,
Atp2a2, Trip10, Kctd15, Dhrs11, Efnb1, Spsb3, Pard6b, Nt5m, Aqp8, Gnpat, Ube2u, Cth, Smad3, Tars1, Gale, Chka, Avpr1a, Slc25a15, Sco2, Cdcp1, Pecr, Chic1, Plin5, Mrpl38, Rapsn,
Htra4, B3gat3, Agpat2, Zfp706, Septin9, Npas2, Asb13, Hnf1a, Cbs, Sqstm1, Hspa4, Lap3, Mpzl1, Fzr1, Atat1, Psmd5, Leo1, Lamtor2, Fhip1a, Mdp1, Rps6kl1, Ptpn9, Fxyd1, Ppa2, Mrap,
Pdcl3, Keap1, Cbx1, Mmab, Rnf10, Pcbp1, Qdpr, Fsaf1, Dtx4, Ndrg1, Cimap1b, Cldn1, Dnajb2, Slc45a3, Irf6, Marchf9, Sds, Shfl, Golph3, Gfod2, Clpx, Rdh10, Fam131c, Pdss2, Vma22,
Tubb2a, Commd7, Slc13a2, Rpl7l1, Mrps11, Cdc37l1, Ado, Cnbp, Srek1ip1, Trabd, Fxyd4, Eml3, Lgals9, Spata6l, Celsr1

Study: GSE166317
